Organism: Homo sapiens
Source: Enrichr library LINCS L1000 Chem Pert
Set type: genes differentially expressed after treatment with a drug or compound
Resource: https://clue.io/

Up-regulated or higher (106):
EPOR BTBD2 FN1 ESR1 GNAI2 TAF1A UBQLN2 HEMK1 NR4A3 NOTCH1 GGA2 ADRA2A SMC1A KCNK5 CDC5L ITGA5 ARID1A HAVCR1 C2CD5 MPC2 AP2S1 CDH3 SIRT3 CCR3 RETSAT
CPD PTPN21 RAD50 GJB3 CCKBR AKAP13 C11orf71 STEAP1B ASRGL1 NPHP4 PTK2B KIF18B AMPD3 ADGRB1 CBLL1 CCL25 FBRS FLJ42627 PRCP CYTH1 CAPN10 UBE2C CD4 COQ8A DCAF11
AK2 FOSL2 EDA MNAT1 PLCE1 IL16 IFNAR1 ISOC1 ENTREP3 CCDC59 PTBP2 IL17RC ADRA2B PKP3 DHRS12 GYS1 CLEC4A TANK EPS15 CD33 SNCA CA14 GRIK1 BTN3A3 AVP
TRIM13 GFI1 PPIA CASP6 CCND2 TAF4 COPZ2 CEP76 CCNF AFF1 SPACA9 CAT BCL2L14 ZC3H7B AAK1 ATP6V0E1 AGK RABL6 CRYGC LOXL1 ITGBL1 ASMTL FBXL12 SLC27A3 BAHD1
SPAG7 ATP2C1 ARPP19 ADH5 ADCY9 ECD

Down-regulated or lower (83):
- ABCA5 (ATP binding cassette subfamily A member 5)
- ABCA6 (ATP binding cassette subfamily A member 6)
- AHNAK (AHNAK nucleoprotein)
- ALDH1A2 (aldehyde dehydrogenase 1 family member A2)
- ALDH3B1 (aldehyde dehydrogenase 3 family member B1)
- ALDH7A1 (aldehyde dehydrogenase 7 family member A1)
- ALG12 (ALG12 alpha-1,6-mannosyltransferase)
- ANK2 (ankyrin 2)
- AOX1 (aldehyde oxidase 1)
- AQP1 (aquaporin 1 (Colton blood group))
- ARHGAP25 (Rho GTPase activating protein 25)
- ATP2B2 (ATPase plasma membrane Ca2+ transporting 2)
- ATP2C1 (ATPase secretory pathway Ca2+ transporting 1)
- BDH2 (3-hydroxybutyrate dehydrogenase 2)
- BEND5 (BEN domain containing 5)
- BHLHE40 (basic helix-loop-helix family member e40)
- CA4 (carbonic anhydrase 4)
- CACNB1 (calcium voltage-gated channel auxiliary subunit beta 1)
- CALM1 (calmodulin 1)
- CCDC15 (coiled-coil domain containing 15)
- CCL5 (C-C motif chemokine ligand 5)
- CCNB1 (cyclin B1)
- CEACAM3 (CEA cell adhesion molecule 3)
- CEP131 (centrosomal protein 131)
- CHL1 (cell adhesion molecule L1 like)
- CHST5 (carbohydrate sulfotransferase 5)
- CPOX (coproporphyrinogen oxidase)
- CREB1 (cAMP responsive element binding protein 1)
- CRTAP (cartilage associated protein)
- CXCR5 (C-X-C motif chemokine receptor 5)
- DDR1 (discoidin domain receptor tyrosine kinase 1)
- DEPDC5 (DEP domain containing 5, GATOR1 subcomplex subunit)
- DNPH1 (2'-deoxynucleoside 5'-phosphate N-hydrolase 1)
- DOCK5 (dedicator of cytokinesis 5)
- DPP6 (dipeptidyl peptidase like 6)
- DPY19L2P2 (DPY19L2 pseudogene 2)
- DRAM1 (DNA damage regulated autophagy modulator 1)
- DRP2 (dystrophin related protein 2)
- EHMT1 (euchromatic histone lysine methyltransferase 1)
- EIF2B3 (eukaryotic translation initiation factor 2B subunit gamma)
- EIF4E2 (eukaryotic translation initiation factor 4E family member 2)
- ELAC2 (elaC ribonuclease Z 2)
- FAM149B1 (family with sequence similarity 149 member B1)
- FGF5 (fibroblast growth factor 5)
- FKBP4 (FKBP prolyl isomerase 4)
- FRS3 (fibroblast growth factor receptor substrate 3)
- FZD7 (frizzled class receptor 7)
- GABRR2 (gamma-aminobutyric acid type A receptor subunit rho2)
- GFI1B (growth factor independent 1B transcriptional repressor)
- GNA11 (G protein subunit alpha 11)
- GP2 (glycoprotein 2)
- HCN2 (hyperpolarization activated cyclic nucleotide gated potassium and sodium channel 2)
- HDAC6 (histone deacetylase 6)
- HLA-DMA (major histocompatibility complex, class II, DM alpha)
- HLA-DRA (major histocompatibility complex, class II, DR alpha)
- HOMER2 (homer scaffold protein 2)
- HOXA11 (homeobox A11)
- ISG20L2 (interferon stimulated exonuclease gene 20 like 2)
- ITGA2B (integrin subunit alpha 2b)
- ITSN1 (intersectin 1)
- KIAA0319L (KIAA0319 like)
- KNL1 (kinetochore scaffold 1)
- KNOP1 (lysine rich nucleolar protein 1)
- LINC01565 (long independently transcribed non-coding RNA 1565)
- LPGAT1 (lysophosphatidylglycerol acyltransferase 1)
- MEAK7 (MTOR associated protein MEAK7)
- MLN (motilin)
- MRPL19 (mitochondrial ribosomal protein L19)
- MTCL1 (microtubule crosslinking factor 1)
- OPLAH (5-oxoprolinase, ATP-hydrolysing)
- PLS1 (plastin 1)
- PPP2R5D (protein phosphatase 2 regulatory subunit B'delta)
- RADX (RPA1 related single stranded DNA binding protein, X-linked)
- RAI14 (retinoic acid induced 14)
- RB1 (RB transcriptional corepressor 1)
- RPP38 (ribonuclease P/MRP subunit p38)
- RPS16 (ribosomal protein S16)
- SH3BP5 (SH3 domain binding protein 5)
- SINHCAF (SIN3-HDAC complex associated factor)
- TMEM106C (transmembrane protein 106C)
- TNFRSF4 (TNF receptor superfamily member 4)
- YJU2 (YJU2 splicing factor homolog)
- YRDC (yrdC N6-threonylcarbamoyltransferase domain containing)

Set: CPC014 HA1E 6H-BRD-U25771771-10.0
